Set: rutaecarpine
Species: Homo sapiens
Database: Harmonizome dataset LINCS L1000 CMAP Chemical Perturbation Consensus Signatures
Set type: small molecule perturbation
Association: gene-small molecule associations by differential expression of gene following small molecule perturbation
Measurement: gene expression by L1000 assay

Increased expression (1):
TIPARP
